Gene set: Hippo Driven Hypertranscription Number GSE120015 1
Species: Mus musculus
Database: Enrichr library RNAseq Automatic GEO Signatures Mouse
Study: GSE120015
Set type: genes differentially expressed between conditions of a GEO RNA-seq study

Up-regulated or higher (250):
Fads3, Zfp568, Frmd8, Igsf9b, Tecrl, Nuak2, Col12a1, Ccn2, Itgb8, Uaca, Ftsj3, Rab11fip1, Mapk8ip1, Scd1, Adgrv1, Intu, Samhd1, Rhbdf1, Tars1, Luzp1, Cdh2, Fhl3, Creld2, Ybx3, Schip1,
Ajuba, Ugt8a, Nog, Bcam, Fndc3b, Rhod, Cdh6, Pakap, Glis3, Psat1, Polr3d, Fosl2, Phgdh, Mthfd1l, Col22a1, Phldb1, Pals2, Glipr2, Lamb2, Cdk6, Dusp3, Kif13a, Npas3, Hs6st1, Dlc1,
Kctd11, Cnn3, LHFP, Gpx8, Afap1l2, Nectin2, Diaph3, Ptchd1, Raver2, Pea15a, Fnip2, Tjp1, Lrp2, Fam114a1, Tead1, Steap1, Ddah1, Arhgef17, Zyx, Csrp1, Zfp185, Lxn, Mbnl2, Ltv1, Ace2,
Adamts1, Nceh1, S1pr3, Hsp90aa1, Txndc5, Bicd2, Rgcc, Ldlr, Stac, Epha2, Dnajc2, Babam2, Cpd, Ccnd3, Ifrd1, Dzip1l, Morc4, Fstl1, Eif2s2, Sema3b, Siva1, Hes1, Flnb, Thbs1, Ect2,
Mdfic, Utp20, Aff1, Igfbp2, F3, Insig1, Ahnak, Rab32, Lratd2, Erbb2, Stxbp3, Iqgap3, Itpr1, Clic1, Plce1, Flna, Myl12a, Pdgfd, Hmgb2, Actn4, Tln1, Msmo1, Syde2, Slit2, Sub1,
Wwtr1, Greb1l, Efemp1, Rgl1, Heatr1, Pdlim5, Anxa2, Lix1, Rassf1, Rrp12, Utrn, Spata6, Cntn6, Rbms1, Net1, Bmp6, Mcam, Cldn12, Gstcd, Tgfb2, Prr5l, Palld, Plekhg2, Fgfbp3, Slc16a1,
Hsp90b1, Pals1, Shc3, Ppat, Bche, Pdpn, Sorcs1, Capn2, Mthfd2, Kirrel1, Atp1a1, Arhgap5, Arhgap22, Asph, Acadl, Arl4c, Ccn1, Pim1, Epb41l4a, Hyou1, Calca, Mlc1, Serpinh1, Nop58, Ptpn14,
Filip1l, Sap30, Tpm1, Vamp3, Shroom2, Kif1c, Slc12a4, Lin28a, Tmem39a, Adam9, Pawr, Cars1, Fkbp9, Vim, Rhobtb3, Kdelr2, Col11a1, Ptpn21, Nek6, Irs2, Mtap, Large2, Hspa4l, Txn1, Rassf8,
Nes, Crhbp, Pkp2, Phf19, Apela, Mars1, Dse, Megf10, Bmper, Tram2, Cdh11, Rrp15, Sparc, Pkp4, Heatr5a, Bambi, Mest, Crb2, Prkg1, Tmem47, Actn1, Podxl, Fat1, Adk, Amotl2,
Mettl1, Anxa5, Gm10046, Nectin3, Gpx3, Mafk, Tubb6, Lap3, Otud1, Mme, Polr1a, Fgfr2, Asns, Syde1, Wwc2, Gpc4, Samd4, Shroom3, Myh9, Trip6, Loxl2, Idi1, Col5a2, Arhgef10, Glo1

Down-regulated or lower (250):
Gm13889 Kcnd3 Btg1 Plpp3 Slc27a1 Olfm2 Slc32a1 Pik3c2b Atp1a3 Nlgn2 Iqsec3 Tmem44 Mmp17 Lzts1 Ccng2 Sema4g Mapk10 Tet1 Astn1 Zhx3 Dclk2 Dlx6 Mtss2 Pcdh8 Arrb1
Kat6b Atp1b2 Lmo1 Gramd4 9330159F19Rik Stx1b Epha3 Atp8a1 Ago1 Mxd4 Pcdhga4 Nacad Mfap4 Apc2 Hbb-bs Pou6f1 Cacng8 Enox1 Garem2 Sez6l Atat1 Prkca Ptprz1 Trim46 Acap3
Snx32 Dlx5 Ctnnd2 Mtcl2 Srcin1 Scrt2 Sorbs1 Adcyap1r1 Ank3 Cacna1b Tet2 Add2 Dcx Cadm4 Sptbn2 Rbfox3 Celf5 Fbxl20 Ids Slit1 Slc8a2 Gpr162 Cdh4 Fam13a L1cam
Clvs1 Slain1 Afap1 St6gal1 Evi5l Map1a Nxph1 Nlgn3 Nwd1 Rnf180 Lats1 Ncan Podxl2 Chn2 Slc29a4 Chd3 Asic1 Ksr2 Nrxn2 Fbxo41 Nrxn3 Parp6 Arl4d Tbr1 Ulk1
Rbp1 Mast1 Mllt6 Sh3pxd2a Ark2c Nav1 Brsk2 Tspan11 Mtcl3 Adgrb1 Unc13a Unc79 Cul9 Ppp6r2 B3gat1 Frmd4b Rnasel Slc38a3 Zmiz2 Dcc Ephb1 Mpped2 Hdac9 Atp8a2 Plxna2
Kif21b Amer3 Sema4c Plxna3 St8sia2 Dtx1 Carmil3 Stxbp5l Gm19114 Slc16a14 Sorcs2 Efr3b Adgrl1 Tmem8b Cux2 Zmiz1 Atxn7l2 Mfap2 Col9a3 Actl6b Insr Samd14 Synj1 Ptprs Pcdhgb6
Kcnq2 Mcf2l Nedd4l Cacnb4 Phactr3 Ralgps1 Fbxo44 Gpc2 Grik3 Tenm2 Dnm1 Tecpr1 Trim67 Hectd4 Rcor2 Slc4a8 Septin3 Clip2 Ankrd13b Cyth1 Wnk2 Dlx1 Pde4a Dscaml1 Akna
Zfp90 Sez6l2 Gse1 Mdga1 Slc6a1 Tulp4 Sarm1 Gm11892 Txndc16 Dlgap3 Ophn1 Cd1d1 Nol4 Srrm4 Apcdd1 Agap2 Htr3a Sox13 Dlx2 Bcl9 Rusc2 Celsr3 Hdac5 Amer2 Lpin1
Sun2 Fam78b Ano8 Srrm3 St18 Gmip Mvb12b Map3k9 Sema6c Pcdh1 Sp9 Adarb2 Ap3b2 Ube2ql1 Arhgef9 Atp1a2 Mical3 Gad2 Nova2 Psd Plppr2 Setbp1 Aplp1 Chd5 Esrrg
Arhgef2 Madd Slc18a2 Nyap1 Nol4l Grid1 Map3k13 Dchs1 Igsf11 Shisa7 Bsn Ackr3 Rhbdl3 Kcnd2 Tagln3 Fcho1 Aldoc Smarcc2 Gad1 Kalrn Pid1 Cacna1h Cacna2d3 Gpr83 Castor2
